LJP005 MCF7 3H-mitoxantrone-10
Homo sapiens, Enrichr library LINCS L1000 Chem Pert

Set type: genes differentially expressed after treatment with a drug or compound
Resource: https://clue.io/

Up-regulated or higher (44):
- ABCC5 (ATP binding cassette subfamily C member 5)
- AEBP1 (AE binding protein 1)
- BGN (biglycan)
- CA12 (carbonic anhydrase 12)
- CASP7 (caspase 7)
- CD59 (CD59 molecule (CD59 blood group))
- CD81 (CD81 molecule)
- CYFIP2 (cytoplasmic FMR1 interacting protein 2)
- DEFB1 (defensin beta 1)
- EHD3 (EH domain containing 3)
- EIF1AY (eukaryotic translation initiation factor 1A Y-linked)
- EIF5A (eukaryotic translation initiation factor 5A)
- EPCAM (epithelial cell adhesion molecule)
- FAM3C (FAM3 metabolism regulating signaling molecule C)
- GADD45B (growth arrest and DNA damage inducible beta)
- GFOD1 (Gfo/Idh/MocA-like oxidoreductase domain containing 1)
- GRIA2 (glutamate ionotropic receptor AMPA type subunit 2)
- GSTP1 (glutathione S-transferase pi 1)
- HMGA2 (high mobility group AT-hook 2)
- IFIT3 (interferon induced protein with tetratricopeptide repeats 3)
- IFITM1 (interferon induced transmembrane protein 1)
- IFITM2 (interferon induced transmembrane protein 2)
- IGF2BP2 (insulin like growth factor 2 mRNA binding protein 2)
- ITM2C (integral membrane protein 2C)
- KLK11 (kallikrein related peptidase 11)
- LAMP3 (lysosome associated membrane protein 3)
- LPIN2 (lipin 2)
- MAGED1 (MAGE family member D1)
- MAP1B (microtubule associated protein 1B)
- MET (MET proto-oncogene, receptor tyrosine kinase)
- MTSS1 (MTSS I-BAR domain containing 1)
- PAPSS1 (3'-phosphoadenosine 5'-phosphosulfate synthase 1)
- PDIA5 (protein disulfide isomerase family A member 5)
- PRAME (PRAME nuclear receptor transcriptional regulator)
- RGS2 (regulator of G protein signaling 2)
- RPS4Y1 (ribosomal protein S4 Y-linked 1)
- SCGB1A1 (secretoglobin family 1A member 1)
- SCRG1 (stimulator of chondrogenesis 1)
- SERPINE2 (serpin family E member 2)
- SERPING1 (serpin family G member 1)
- SH3YL1 (SH3 and SYLF domain containing 1)
- TBXA2R (thromboxane A2 receptor)
- TSPAN7 (tetraspanin 7)
- WASF1 (WASP family member 1)

Down-regulated or lower (93):
AHR, AKR1C3, ANXA3, ARID4B, ARL4A, ATP1A2, AZGP1, BID, BIRC3, CADM1, CAMP, CDC25A, CEBPA, CEBPB, CIDEC, CLEC2B, COL7A1, CST3, CXCL1, CXCL5, CXCL9, CXCR4, DDIT4, DNAJB1, EDN3,
EIF5, FASTKD5, FCER1A, GABRE, GATA3, GNG11, GOLGA8A, GSPT2, HEBP2, HES1, HHEX, HSPA6, HSPA8, HSPB8, ID1, ID2, IER3, IFNGR1, IFRD2, IL32, IMP3, ITGA6, KIF14, KLHL9, KYNU,
LCN2, LGALS1, LPAR6, MAF, MAPK6, MCL1, MTUS1, MYC, NET1, NFIL3, NFKBIA, NRCAM, NXN, PDGFA, PERP, PEX11A, PHACTR2, PIK3C2B, PIK3R1, PLAAT3, PROM1, PRR15L, ROBO1, RPP38, S100A8,
S100A9, SCGB2A2, SESN1, SFN, SGK1, SHB, SMAD1, SOD2, SOX9, TACSTD2, TBX3, TFAP2C, TFPI, TPSAB1, TWIST1, XIST, ZFP36, ZNF217
